(+/-)-catechin-3351
Homo sapiens, Enrichr library Old CMAP

Set type: genes differentially expressed after treatment with a drug or compound
Resource: http://www.broadinstitute.org/cmap/

Up-regulated or higher (100):
GAMT FLOT1 MTSS1 HSF1 MARK2 ZC3H13 HIPK3 FGFR1 DEAF1 SARM1 BARX2 NME5 NEDD4L PLPPR2 ITPR1 ARHGEF28 SFI1 HMOX1 TMPRSS4 LRRC8B PEAK1 CAPN9 ALPK1 GAB1 XYLT1
TIMP3 IL12RB2 OLFML2A PKNOX1 TAB1 CDK10 RIPK1 ADH7 C1orf54 PDK1 ARPIN ATN1 WDFY3 CXXC4 HBB FZD10 MYO15A ZNF76 KIAA0319L ZNF532 LDLRAD4 GRM8 KDM8 MYL4 ZNF280A
AP5Z1 TNKS2 WNT16 CDK6 POTEKP STMN1 ADRA1B HIPK2 THAP3 NBL1 SEMA6B HPX CLSPN DNALI1 MTNAP1 TEX15 CDK13 ECEL1 TSC22D4 CES3 KRT8 ACKR2 ABCG4 HFE DCUN1D4
SMG5 DOCK4 H2BC11 CDK12 DNASE1 ASAP3 NHERF2 MUC3B MBNL2 OXCT2 GAD1 ZC3H7B TAOK2 PRKCE FCMR ANK1 WSB1 ARID5A CNPY4 TBC1D1 PLXNB3 LRRTM2 PRORP WDTC1 DMXL2

Down-regulated or lower (100):
- ACTL8 (actin like 8)
- APLP1 (amyloid beta precursor like protein 1)
- ARMCX2 (armadillo repeat containing X-linked 2)
- ASPHD1 (aspartate beta-hydroxylase domain containing 1)
- BATF (basic leucine zipper ATF-like transcription factor)
- BMP4 (bone morphogenetic protein 4)
- BTF3P12 (basic transcription factor 3 pseudogene 12)
- C10orf95 (chromosome 10 open reading frame 95)
- C14orf132 (chromosome 14 open reading frame 132)
- C3 (complement C3)
- CCDC71 (coiled-coil domain containing 71)
- CD83 (CD83 molecule)
- CDKL3 (cyclin dependent kinase like 3)
- CHKB (choline kinase beta)
- CHST12 (carbohydrate sulfotransferase 12)
- CLN6 (CLN6 transmembrane ER protein)
- CNTRL (centriolin)
- CYP4F12 (cytochrome P450 family 4 subfamily F member 12)
- DCBLD2 (discoidin, CUB and LCCL domain containing 2)
- DNAJC24 (DnaJ heat shock protein family (Hsp40) member C24)
- DNMT3A (DNA methyltransferase 3 alpha)
- DYSF (dysferlin)
- DZANK1 (double zinc ribbon and ankyrin repeat domains 1)
- ERN2 (endoplasmic reticulum to nucleus signaling 2)
- FBXO2 (F-box protein 2)
- FBXO31 (F-box protein 31)
- FGD1 (FYVE, RhoGEF and PH domain containing 1)
- FGF23 (fibroblast growth factor 23)
- FOXN2 (forkhead box N2)
- FRK (fyn related Src family tyrosine kinase)
- GARRE1 (granule associated Rac and RHOG effector 1)
- GFI1 (growth factor independent 1 transcriptional repressor)
- GNAZ (G protein subunit alpha z)
- GNG13 (G protein subunit gamma 13)
- GNG3 (G protein subunit gamma 3)
- GNG4 (G protein subunit gamma 4)
- GRAMD1C (GRAM domain containing 1C)
- H2BC17 (H2B clustered histone 17)
- IQSEC2 (IQ motif and Sec7 domain ArfGEF 2)
- JHY (junctional cadherin complex regulator)
- KCNK12 (potassium two pore domain channel subfamily K member 12)
- KLF2 (KLF transcription factor 2)
- KREMEN2 (kringle containing transmembrane protein 2)
- LARP6 (La ribonucleoprotein 6, translational regulator)
- LINC03124 (long independently transcribed non-coding RNA 3124)
- LNPEP (leucyl and cystinyl aminopeptidase)
- LOC100286937
- LOC100288640
- LOC100291860
- LPXN (leupaxin)
- MAGEA6 (MAGE family member A6)
- MAPK10 (mitogen-activated protein kinase 10)
- MRM1 (mitochondrial rRNA methyltransferase 1)
- MUC3A (mucin 3A, cell surface associated)
- NIPAL2 (NIPA like domain containing 2)
- NOL12 (nucleolar protein 12)
- NPM3 (nucleophosmin/nucleoplasmin 3)
- OR7E47P (olfactory receptor family 7 subfamily E member 47 pseudogene)
- PCDHA9 (protocadherin alpha 9)
- PCDHB8 (protocadherin beta 8)
- PDE8B (phosphodiesterase 8B)
- PDP1 (pyruvate dehydrogenase phosphatase catalytic subunit 1)
- PITX2 (paired like homeodomain 2)
- PLCD1 (phospholipase C delta 1)
- PLEKHA6 (pleckstrin homology domain containing A6)
- POM121 (POM121 transmembrane nucleoporin)
- PRR4 (proline rich 4)
- RAC3 (Rac family small GTPase 3)
- RASSF1 (Ras association domain family member 1)
- RFTN1 (raftlin, lipid raft linker 1)
- RIN2 (Ras and Rab interactor 2)
- RNF146 (ring finger protein 146)
- RPGR (retinitis pigmentosa GTPase regulator)
- RUNDC3B (RUN domain containing 3B)
- RWDD3 (RWD domain containing 3)
- SCN1B (sodium voltage-gated channel beta subunit 1)
- SKI (SKI proto-oncogene)
- SLC25A21 (solute carrier family 25 member 21)
- SLC3A1 (solute carrier family 3 member 1)
- SPON2 (spondin 2)
- SPTBN2 (spectrin beta, non-erythrocytic 2)
- STON1 (stonin 1)
- SYNC (syncoilin, intermediate filament protein)
- TAF15 (TATA-box binding protein associated factor 15)
- TCTN2 (tectonic family member 2)
- TGFB1I1 (transforming growth factor beta 1 induced transcript 1)
- TIMP2 (TIMP metallopeptidase inhibitor 2)
- TLR5 (toll like receptor 5)
- TM6SF1 (transmembrane 6 superfamily member 1)
- TMEM212 (transmembrane protein 212)
- TNFSF9 (TNF superfamily member 9)
- TRPV1 (transient receptor potential cation channel subfamily V member 1)
- TSGA10 (testis specific 10)
- UBTD1 (ubiquitin domain containing 1)
- VPS9D1 (VPS9 domain containing 1)
- XDH (xanthine dehydrogenase)
- ZBTB22 (zinc finger and BTB domain containing 22)
- ZNF205 (zinc finger protein 205)
- ZNF211 (zinc finger protein 211)
- ZNF37BP (zinc finger protein 37B, pseudogene)
